Organism: Homo sapiens
Source: PTMsigDB
Category: sites that change under a drug in P100 assays

Proteins with sites that go up (71):
- ZC3H18 (zinc finger CCCH-type containing 18): S868 up
- PRP4K (pre-mRNA processing factor kinase PRP4K): Y849 up
- LIN54 (lin-54 DREAM MuvB core complex component): S310 up
- RPL23A (ribosomal protein L23a): T42 up
- AFAP1L1 (actin filament associated protein 1 like 1): S745 up
- BCLAF1 (BCL2 associated transcription factor 1): S648 up
- TNIP1 (TNFAIP3 interacting protein 1): S266 up
- NOLC1 (nucleolar and coiled-body phosphoprotein 1): S538 up; S698 up
- HASPIN (histone H3 associated protein kinase): S147 up
- PPP1R1B (protein phosphatase 1 regulatory inhibitor subunit 1B): S45 up
- CDK11B (cyclin dependent kinase 11B): S65 up
- ARHGEF16 (Rho guanine nucleotide exchange factor 16): S174 up
- MCM7 (minichromosome maintenance complex component 7): S365 up
- MAP1B (microtubule associated protein 1B): T1949 up
- GEMIN7 (gem nuclear organelle associated protein 7): T3 up
- RSL1D1 (ribosomal L1 domain containing 1): S427 up; S361 up
- MSL2 (MSL complex subunit 2): S447 up
- GTF3C1 (general transcription factor IIIC subunit 1): S603 up
- MVB12B (multivesicular body subunit 12B): S309 up
- TOP2B (DNA topoisomerase II beta): S1581 up
- INF2 (inverted formin 2): S359 up
- NUP93 (nucleoporin 93): T766 up
- ARHGAP1 (Rho GTPase activating protein 1): S51 up
- PLEKHO2 (pleckstrin homology domain containing O2): S390 up
- TBX18 (T-box transcription factor 18): S8 up
- OSTF1 (osteoclast stimulating factor 1): S213 up
- ACACA (acetyl-CoA carboxylase alpha): S5 up
- TP53BP1 (tumor protein p53 binding protein 1): S525 up
- GIGYF2 (GRB10 interacting GYF protein 2): S30 up
- PPFIBP1 (PPFIB scaffold protein 1): S37 up
- CARHSP1 (calcium regulated heat stable protein 1): S30 up
- MLLT1 (MLLT1 super elongation complex subunit): S475 up
- NUP107 (nucleoporin 107): S86 up
- TFPT (TCF3 fusion partner): S249 up
- DPYSL2 (dihydropyrimidinase like 2): T509 up
- MAPK3 (mitogen-activated protein kinase 3): Y204 up
- LUC7L2 (LUC7 like 2, pre-mRNA splicing factor): S347 up
- RPLP1 (ribosomal protein lateral stalk subunit P1): S104 up
- TASOR (transcription activation suppressor): T921 up
- SON (SON DNA and RNA binding protein): S2009 up
- TRIM28 (tripartite motif containing 28): S501 up
- RIF1 (replication timing regulatory factor 1): S2243 up
- SLTM (SAFB like transcription modulator): S1002 up
- ZNF740 (zinc finger protein 740): S44 up
- C11orf58 (chromosome 11 open reading frame 58): S17 up
- CBS (cystathionine beta-synthase): S199 up
- PRKCA (protein kinase C alpha): S226 up
- HMCES (5-hydroxymethylcytosine binding, ES cell specific): S295 up
- ARHGAP35 (Rho GTPase activating protein 35): S1179 up
- SENP1 (SUMO specific peptidase 1): S157 up
- EEF2 (eukaryotic translation elongation factor 2): T57 up
- LIG1 (DNA ligase 1): T195 up
- RAD18 (RAD18 E3 ubiquitin protein ligase): S99 up
- SSH3 (slingshot protein phosphatase 3): S9 up
- RALBP1 (ralA binding protein 1): S645 up
- DSG2 (desmoglein 2): S680 up
- ACIN1 (apoptotic chromatin condensation inducer 1): S561 up
- GSK3A (glycogen synthase kinase 3 alpha): Y279 up
- SUFU (SUFU negative regulator of hedgehog signaling): S481 up
- PHLDB1 (pleckstrin homology like domain family B member 1): S461 up
- SMARCA5 (SNF2 related chromatin remodeling ATPase 5): S116 up
- PPIG (peptidylprolyl isomerase G): S356 up
- EIF4G3 (eukaryotic translation initiation factor 4 gamma 3): S1131 up
- EPN3 (epsin 3): S264 up
- PRRC2C (proline rich coiled-coil 2C): S926 up
- HERC2 (HECT and RLD domain containing E3 ubiquitin protein ligase 2): S2454 up
- MISP (mitotic spindle positioning): S394 up
- SAMD4B (sterile alpha motif domain containing 4B): S592 up
- TNS1 (tensin 1): S1297 up
- AJUBA (ajuba LIM protein): S263 up
- CAMSAP1 (calmodulin regulated spectrin associated protein 1): S862 up

Proteins with sites that go down (102):
- AFF4 (ALF transcription elongation factor 4): S814 down
- AHNAK2 (AHNAK nucleoprotein 2): S1112 down
- AKAP12 (A-kinase anchoring protein 12): S514 down
- API5 (apoptosis inhibitor 5): S464 down
- ARAF (A-Raf proto-oncogene, serine/threonine kinase): S186 down
- ARHGAP5 (Rho GTPase activating protein 5): S1195 down
- ARHGEF11 (Rho guanine nucleotide exchange factor 11): S556 down
- ARHGEF35 (Rho guanine nucleotide exchange factor 35): S450 down
- CBX4 (chromobox 4): S415 down
- CD44 (CD44 molecule (IN blood group)): S706 down
- CDC42EP3 (CDC42 effector protein 3): S100 down
- CDC42EP4 (CDC42 effector protein 4): S174 down
- CEP170 (centrosomal protein 170): S359 down
- CFL1 (cofilin 1): S3 down
- CHAMP1 (chromosome alignment maintaining phosphoprotein 1): S386 down
- CIC (capicua transcriptional repressor): S173 down
- CLASP2 (cytoplasmic linker associated protein 2): S596 down
- CRTC2 (CREB regulated transcription coactivator 2): S433 down
- CTNND1 (catenin delta 1): S320 down
- CTTN (cortactin): T401 down
- DEPDC5 (DEP domain containing 5, GATOR1 subcomplex subunit): S579 down
- DNTTIP1 (deoxynucleotidyltransferase terminal interacting protein 1): S161 down
- DSTN (destrin, actin depolymerizing factor): S3 down
- EGFR (epidermal growth factor receptor): T693 down
- EMD (emerin): S171 down
- ERBIN (erbb2 interacting protein): S1286 down
- F11R (F11 receptor): S284 down
- FOXK1 (forkhead box K1): S445 down
- FOXK2 (forkhead box K2): S398 down
- GEMIN4 (gem nuclear organelle associated protein 4): S205 down
- GRB10 (growth factor receptor bound protein 10): S476 down
- GTF2F1 (general transcription factor IIF subunit 1): T389 down
- HNRNPM (heterogeneous nuclear ribonucleoprotein M): S575 down
- IRS1 (insulin receptor substrate 1): S3 down
- LAD1 (ladinin 1): S301 down
- LARP1 (La ribonucleoprotein 1, translational regulator): S517 down
- LIMCH1 (LIM and calponin homology domains 1): S231 down
- LIMD1 (LIM domain containing 1): S424 down
- LMNA (lamin A/C): S22 down
- LMO7 (LIM domain 7): S1026 down
- MACF1 (microtubule actin crosslinking factor 1): S1367 down; S1376 down
- MARCKS (myristoylated alanine rich protein kinase C substrate): S167 down
- MAST2 (microtubule associated serine/threonine kinase 2): S1407 down
- MATR3 (matrin 3): S188 down
- MLF2 (myeloid leukemia factor 2): S238 down
- MLLT11 (MLLT11 transcription factor 7 cofactor): S84 down
- MRTFB (myocardin related transcription factor B): S921 down
- MTFR1 (mitochondrial fission regulator 1): S290 down
- MVB12A (multivesicular body subunit 12A): S170 down
- NCAM1 (neural cell adhesion molecule 1): S784 down
- NIBAN2 (niban apoptosis regulator 2): S696 down
- NOP2 (NOP2 nucleolar protein): S67 down
- NRF1 (nuclear respiratory factor 1): S136 down
- NUMA1 (nuclear mitotic apparatus protein 1): S1225 down
- NUP153 (nucleoporin 153): S338 down
- OTUD7B (OTU deubiquitinase 7B): S100 down
- PA2G4 (proliferation-associated 2G4): S2 down
- PALLD (palladin, cytoskeletal associated protein): S893 down
- PALM2AKAP2 (PALM2 and AKAP2 fusion): S748 down
- PARP10 (poly(ADP-ribose) polymerase family member 10): S431 down
- PCM1 (pericentriolar material 1): T1294 down
- PFKFB2 (6-phosphofructo-2-kinase/fructose-2,6-biphosphatase 2): S466 down
- PHC3 (polyhomeotic homolog 3): S842 down
- PHKA2 (phosphorylase kinase regulatory subunit alpha 2): S7 down
- PHLDB2 (pleckstrin homology like domain family B member 2): S212 down
- PLEKHG1 (pleckstrin homology and RhoGEF domain containing G1): S998 down
- PPHLN1 (periphilin 1): S73 down
- PRICKLE2 (prickle planar cell polarity protein 2): S695 down
- PRMT2IP (PRMT2 interacting protein): S586 down
- PWP1 (PWP1 homolog, endonuclein): S50 down
- PXN (paxillin): S106 down
- RAB8A (RAB8A, member RAS oncogene family): S185 down
- RAF1 (Raf-1 proto-oncogene, serine/threonine kinase): S642 down
- RAP1GAP (RAP1 GTPase activating protein): S484 down
- RAPH1 (Ras association (RalGDS/AF-6) and pleckstrin homology domains 1): S610 down
- RC3H2 (ring finger and CCCH-type domains 2): S808 down
- REPS1 (RALBP1 associated Eps domain containing 1): S143 down
- REXO4 (RNA exonuclease 4): S15 down
- RNF113A (ring finger protein 113A): S6 down
- RPS6 (ribosomal protein S6): S240 down
- RRP15 (ribosomal RNA processing 15 homolog): T19 down
- SEPTIN7 (septin 7): T426 down
- SERBP1 (SERPINE1 mRNA binding protein 1): S330 down
- SF3B2 (splicing factor 3b subunit 2): S309 down
- SH3GL1 (SH3 domain containing GRB2 like 1, endophilin A2): S288 down
- SPICE1 (spindle and centriole associated protein 1): S764 down
- SRRM1 (serine and arginine repetitive matrix 1): S450 down
- STIM1 (stromal interaction molecule 1): S618 down
- STMN1 (stathmin 1): S25 down
- SVIL (supervillin): S707 down
- SYNRG (synergin gamma): T1100 down
- SYTL2 (synaptotagmin like 2): S105 down; S344 down
- TERF2 (telomeric repeat binding factor 2): S365 down
- TNS3 (tensin 3): S1154 down
- TPM2 (tropomyosin 2): S283 down
- TPR (translocated promoter region, nuclear basket protein): S2155 down
- TRIM47 (tripartite motif containing 47): S588 down
- TRIM56 (tripartite motif containing 56): T442 down
- VAPB (VAMP associated protein B and C): S160 down
- WTAP (WT1 associated protein): S306 down
- YIF1B (Yip1 interacting factor homolog B, membrane trafficking protein): T13 down
- YTHDC1 (YTH N6-methyladenosine RNA binding protein C1): S424 down

Proteins with sites that go both ways (7):
- DOCK7 (dedicator of cytokinesis 7): S1383 up; S2129 down; S1421 up
- AFDN (afadin, adherens junction formation factor): S1173 up; S1799 down
- AHNAK (AHNAK nucleoprotein): T4766 up; S135 down; S559 down; S2397 down; S3426 down; S5099 down; S5110 down
- TACC2 (transforming acidic coiled-coil containing protein 2): S2317 up; S1562 down
- DCAF1 (DDB1 and CUL4 associated factor 1): S1000 down; S255 up
- SRRM2 (serine/arginine repetitive matrix 2): S1537 down; S297 down; S876 down; T983 down; S2702 up; T2289 down
- EIF4G1 (eukaryotic translation initiation factor 4 gamma 1): S1185 up; S1187 up; S1231 down

Signature: IPI145
